Gene list: CPC001 VCAP 24H-npc 15199-10.0
Species: Homo sapiens
Database: Enrichr library LINCS L1000 Chem Pert
Set type: genes differentially expressed after treatment with a drug or compound
Resource: https://clue.io/

Up-regulated or higher (8):
APEH, HHEX, DNAJC4, CXCR1, CIB2, COL8A1, OXA1L, PSMC6

Down-regulated or lower (15):
- DUSP6 (dual specificity phosphatase 6)
- COPS8 (COP9 signalosome subunit 8)
- RBKS (ribokinase)
- MAGOHB (mago homolog B, exon junction complex subunit)
- CLDN18 (claudin 18)
- NCR3 (natural cytotoxicity triggering receptor 3)
- MEIS3P1 (Meis homeobox 3 pseudogene 1)
- MT1G (metallothionein 1G)
- KLHL35 (kelch like family member 35)
- TBC1D1 (TBC1 domain family member 1)
- MAP2K2 (mitogen-activated protein kinase kinase 2)
- PATJ (PATJ crumbs cell polarity complex component)
- MTMR7 (myotubularin related protein 7)
- NBR1 (NBR1 autophagy cargo receptor)
- PLEKHH3 (pleckstrin homology, MyTH4 and FERM domain containing H3)
